Set: CPC006 HA1E 24H-BRD-K08451418-10.0
Species: Homo sapiens
Database: Enrichr library LINCS L1000 Chem Pert
Set type: genes differentially expressed after treatment with a drug or compound
Resource: https://clue.io/

Up-regulated or higher (65):
- ABCA4 (ATP binding cassette subfamily A member 4)
- ABCC5 (ATP binding cassette subfamily C member 5)
- ACTL7A (actin like 7A)
- ADAM12 (ADAM metallopeptidase domain 12)
- ADGRG1 (adhesion G protein-coupled receptor G1)
- ALDH7A1 (aldehyde dehydrogenase 7 family member A1)
- ALG12 (ALG12 alpha-1,6-mannosyltransferase)
- AOAH (acyloxyacyl hydrolase)
- ARFGAP1 (ARF GTPase activating protein 1)
- ARID4B (AT-rich interaction domain 4B)
- ASRGL1 (asparaginase and isoaspartyl peptidase 1)
- ATP6V1D (ATPase H+ transporting V1 subunit D)
- ATP6V1E1 (ATPase H+ transporting V1 subunit E1)
- ATRAID (all-trans retinoic acid induced differentiation factor)
- BAX (BCL2 associated X, apoptosis regulator)
- BBX (BBX high mobility group box domain containing)
- BHLHE40 (basic helix-loop-helix family member e40)
- CA4 (carbonic anhydrase 4)
- CAPNS1 (calpain small subunit 1)
- CCDC144A (coiled-coil domain containing 144A)
- CCKBR (cholecystokinin B receptor)
- CDC42EP4 (CDC42 effector protein 4)
- CDH3 (cadherin 3)
- CEP164 (centrosomal protein 164)
- CEP76 (centrosomal protein 76)
- CERK (ceramide kinase)
- CHAC1 (ChaC glutathione specific gamma-glutamylcyclotransferase 1)
- COCH (cochlin)
- COMMD8 (COMM domain containing 8)
- CTF1 (cardiotrophin 1)
- CXCR4 (C-X-C motif chemokine receptor 4)
- EFNB2 (ephrin B2)
- EIF2B3 (eukaryotic translation initiation factor 2B subunit gamma)
- FBXO9 (F-box protein 9)
- FERMT2 (FERM domain containing kindlin 2)
- FKBP1A (FKBP prolyl isomerase 1A)
- GNAT1 (G protein subunit alpha transducin 1)
- GNRHR (gonadotropin releasing hormone receptor)
- GRID2 (glutamate ionotropic receptor delta type subunit 2)
- HDAC6 (histone deacetylase 6)
- HES1 (hes family bHLH transcription factor 1)
- HLA-DMA (major histocompatibility complex, class II, DM alpha)
- INVS (inversin)
- KERA (keratocan)
- KNL1 (kinetochore scaffold 1)
- LINC01565 (long independently transcribed non-coding RNA 1565)
- LPGAT1 (lysophosphatidylglycerol acyltransferase 1)
- MACF1 (microtubule actin crosslinking factor 1)
- MDN1 (midasin AAA ATPase 1)
- MELK (maternal embryonic leucine zipper kinase)
- MLEC (malectin)
- MTMR7 (myotubularin related protein 7)
- NCK1 (NCK adaptor protein 1)
- NR0B1 (nuclear receptor subfamily 0 group B member 1)
- NR0B2 (nuclear receptor subfamily 0 group B member 2)
- OSBPL7 (oxysterol binding protein like 7)
- PGAM1 (phosphoglycerate mutase 1)
- PLS1 (plastin 1)
- PRPF18 (pre-mRNA processing factor 18)
- RUVBL1 (RuvB like AAA ATPase 1)
- SERPINA6 (serpin family A member 6)
- SYNRG (synergin gamma)
- TCP10L (t-complex 10 like)
- URI1 (URI1 prefoldin like chaperone)
- WASHC3 (WASH complex subunit 3)

Down-regulated or lower (54):
ADAM18, ADARB1, AKAP13, AKT1, AMOT, ARHGAP28, ARRB2, ATP2A3, BATF, BCLAF1, BUB1, C11orf71, CA12, CBFA2T2, CCDC59, CDC14B, CDKN2D, CMAHP, CMAS, CTAGE11P, CTDP1, CTDSP1, CUL9, CXXC1, DNPH1,
DPY19L2P2, DPYD, DSCR4, DSG2, ELK1, ELOC, ENPP1, EP400, ERBIN, FXR1, GORASP2, GRM1, H2AX, IGFBP1, IGFBP2, NAXD, NKAPD1, NOTCH1, NPR2, NR4A3, PDIA6, PLEKHJ1, PRCP, PSMD9, PTGS1,
SLC25A16, TIPARP, TMED10, TMEM97
